Set: CPC006 HEPG2 6H-mln2238-10.0
Species: Homo sapiens
Database: Enrichr library LINCS L1000 Chem Pert
Set type: genes differentially expressed after treatment with a drug or compound
Resource: https://clue.io/

Up-regulated or higher (57):
- ADH5 (alcohol dehydrogenase 5 (class III), chi polypeptide)
- AQP1 (aquaporin 1 (Colton blood group))
- ARHGAP28 (Rho GTPase activating protein 28)
- ARIH1 (ariadne RBR E3 ubiquitin protein ligase 1)
- ASPN (asporin)
- ASRGL1 (asparaginase and isoaspartyl peptidase 1)
- BCL2 (BCL2 apoptosis regulator)
- BSPRY (B-box and SPRY domain containing)
- C5 (complement C5)
- CALCRL (calcitonin receptor like receptor)
- CALM3 (calmodulin 3)
- CDHR1 (cadherin related family member 1)
- CENPS (centromere protein S)
- CLDN7 (claudin 7)
- CROCC (ciliary rootlet coiled-coil, rootletin)
- CTRB2 (chymotrypsinogen B2)
- CYP51A1 (cytochrome P450 family 51 subfamily A member 1)
- DBH (dopamine beta-hydroxylase)
- DICER1 (dicer 1, ribonuclease III)
- DMWD (DM1 locus, WD repeat containing)
- DNAH9 (dynein axonemal heavy chain 9)
- EDEM1 (ER degradation enhancing alpha-mannosidase like protein 1)
- EML3 (EMAP like 3)
- EPOR (erythropoietin receptor)
- ERLIN1 (ER lipid raft associated 1)
- ESR1 (estrogen receptor 1)
- ETHE1 (ETHE1 persulfide dioxygenase)
- FAM131B (family with sequence similarity 131 member B)
- GNAQ (G protein subunit alpha q)
- GOLGA1 (golgin A1)
- HOMER2 (homer scaffold protein 2)
- HSP90B1 (heat shock protein 90 beta family member 1)
- HSPH1 (heat shock protein family H (Hsp110) member 1)
- IGHM (immunoglobulin heavy constant mu)
- ITGB5 (integrin subunit beta 5)
- KCNF1 (potassium voltage-gated channel modifier subfamily F member 1)
- KIF5C (kinesin family member 5C)
- MAIP1 (matrix AAA peptidase interacting protein 1)
- MELK (maternal embryonic leucine zipper kinase)
- MMP1 (matrix metallopeptidase 1)
- NOP16 (NOP16 nucleolar protein)
- NRG1 (neuregulin 1)
- PHGDH (phosphoglycerate dehydrogenase)
- PPAN (peter pan homolog)
- PTK2B (protein tyrosine kinase 2 beta)
- PXDC1 (PX domain containing 1)
- RBM15B (RNA binding motif protein 15B)
- RITA1 (RBPJ interacting and tubulin associated 1)
- RPA2 (replication protein A2)
- SH3BP5 (SH3 domain binding protein 5)
- SLC14A2 (solute carrier family 14 member 2)
- SLC66A2 (solute carrier family 66 member 2)
- SYNGR3 (synaptogyrin 3)
- TAF4 (TATA-box binding protein associated factor 4)
- TOMM70 (translocase of outer mitochondrial membrane 70)
- ZNF586 (zinc finger protein 586)
- ZNF83 (zinc finger protein 83)

Down-regulated or lower (62):
- NALF2 (NALCN channel auxiliary factor 2)
- BABAM2 (BRISC and BRCA1 A complex member 2)
- ITGB3 (integrin subunit beta 3)
- CTNNA1 (catenin alpha 1)
- RARB (retinoic acid receptor beta)
- COPB2 (coat protein complex I subunit beta 2)
- ST3GAL6 (ST3 beta-galactoside alpha-2,3-sialyltransferase 6)
- FOXG1 (forkhead box G1)
- EPB41L1 (erythrocyte membrane protein band 4.1 like 1)
- EPS8 (EGFR pathway substrate 8, signaling adaptor)
- SYNRG (synergin gamma)
- GALNT10 (polypeptide N-acetylgalactosaminyltransferase 10)
- YRDC (yrdC N6-threonylcarbamoyltransferase domain containing)
- NPBWR2 (neuropeptides B and W receptor 2)
- NRSN2 (neurensin 2)
- PDE4DIP (phosphodiesterase 4D interacting protein)
- DRD1 (dopamine receptor D1)
- ADM (adrenomedullin)
- PNLIPRP2 (pancreatic lipase related protein 2 (gene/pseudogene))
- PYGL (glycogen phosphorylase L)
- ALOX5AP (arachidonate 5-lipoxygenase activating protein)
- P2RY2 (purinergic receptor P2Y2)
- CCT8L2 (chaperonin containing TCP1 subunit 8 like 2)
- ATF4 (activating transcription factor 4)
- CCZ1 (CCZ1 vacuolar protein trafficking and biogenesis associated)
- CIAPIN1 (cytokine induced apoptosis inhibitor 1)
- FGA (fibrinogen alpha chain)
- PSMD10 (proteasome 26S subunit, non-ATPase 10)
- CA4 (carbonic anhydrase 4)
- TLE1 (TLE family member 1, transcriptional corepressor)
- ARIH2 (ariadne RBR E3 ubiquitin protein ligase 2)
- BAD (BCL2 associated agonist of cell death)
- JMJD7 (jumonji domain containing 7)
- PMP22 (peripheral myelin protein 22)
- NRF1 (nuclear respiratory factor 1)
- PMPCA (peptidase, mitochondrial processing subunit alpha)
- KAT8 (lysine acetyltransferase 8)
- NRTN (neurturin)
- BMP3 (bone morphogenetic protein 3)
- FUBP1 (far upstream element binding protein 1)
- CPSF7 (cleavage and polyadenylation specific factor 7)
- MAPKBP1 (mitogen-activated protein kinase binding protein 1)
- CRYZ (crystallin zeta)
- SHTN1 (shootin 1)
- PARP1 (poly(ADP-ribose) polymerase 1)
- BEND5 (BEN domain containing 5)
- DEXI (Dexi homolog)
- CACNB1 (calcium voltage-gated channel auxiliary subunit beta 1)
- EFNA4 (ephrin A4)
- EIF1 (eukaryotic translation initiation factor 1)
- GGA1 (golgi associated, gamma adaptin ear containing, ARF binding protein 1)
- DNAH3 (dynein axonemal heavy chain 3)
- DPF2 (double PHD fingers 2)
- ATP6V0E1 (ATPase H+ transporting V0 subunit e1)
- IL16 (interleukin 16)
- PLEKHH3 (pleckstrin homology, MyTH4 and FERM domain containing H3)
- AFF1 (ALF transcription elongation factor 1)
- P2RY14 (purinergic receptor P2Y14)
- DCAF8 (DDB1 and CUL4 associated factor 8)
- KCNA2 (potassium voltage-gated channel subfamily A member 2)
- FAM53B (family with sequence similarity 53 member B)
- TOP2A (DNA topoisomerase II alpha)
